# Atf4 (DataSet_11_008)

Organism: Mus musculus
Source: KnockTF
Method: differential expression after knockdown or knockout of a transcription factor or cofactor; direction is not given

Most changed genes, in the source's order (500):
Atf4 Slc7a5 Tesk1 Cox6a2 Slc6a9 Serpinf1 Psat1 Slc7a3 Atf5 Nupr1 Mgat3 Mfge8 Slc25a17 Dbi Eif4ebp1 Pou6f1 Mthfd2 Asns Spon2 Rusc2 Loxl1 Mmp2 Scd1 Hmox1 Stard4
Vegfa Igfbp5 Bgn S100a6 Aqp4 Egr1 Serpinh1 Mt3 Spp1 Actg2 Fstl1 Phgdh Olig1 Nars1 Nherf1 Mvd Cars1 Tgfbi Slc2a6 Unc5b Col1a1 Slc1a4 Herpud1 Top2a Eif2s3y
Ier3 Col4a1 Emp2 Shmt2 Gsta4 Rpl29 Cebpb Lgals1 Anxa6 Pon2 Ifitm3 Cd200 Hes5 S100a4 Gja1 Ccnb1 Lss Acat2 Ppp1r3c Cd9 Cdca5 Slc3a2 Anxa5 Kif22 Timp1
Xbp1 Ndrg2 Dbpht2 Cdca3 Npy Gpr88 Thbs2 Fdps Ccnd2 Ccl3 Col8a1 Kif2c Mmp14 Mcm5 Emp3 Col4a2 Uqcrh Ddit4 Kcne5 Apoe Pdlim1 Aebp1 Cenpa Smoc1 Tead2
Bub1b Dab2 Pop4 Il18 Ctsc Fcer1g Nsdhl Itgb5 Dhrs1 P2ry1 Pycr1 Psmd8 Ednrb Fcgrt Nid2 Rrm1 Cdca7 Clic4 Laptm5 Litaf Fkbp9 Sec61b Nid1 Chst8 Pak1
Gpt2 Meis1 Hsd17b7 Trib3 Cd47 Rrm2 Aurkb Scarf2 Axl Arln Rad54l Gfer Clic1 Hspa2 Col5a1 Adra2c Nde1 Sstr2 Ndufa3 Prdx1 Grn Stc2 Egln3 Mt1 Prc1
Gpr83 Mns1 Cryab Rad52 Mcm2 Kif23 Rps15a Nme6 Arpc1b Nrarp Troap Bcl2a1b Chst7 Bach2 Bag3 Dhcr7 Eno1 Igf2bp1 Birc5 Ptprt Igf2 Dhcr24 Slc1a3 Cyp51 Gzmm
Cox7a2 Pgd Sqle Hspb1 Cd63 Ifitm2 Ngef Dhrs7 Nudt5 C1qb Usp29 Atp1b2 Bcl2a1d Ndfip2 C1qa Myl9 Slc15a2 Fgfrl1 Gpr22 Gamt Aars1 Incenp Abhd4 Cx3cr1 Rpa2
Wnt7a Atrnl1 Anxa2 Myo6 Sfxn5 Hmgcr Uaca Prrx2 Gstp1 Srpx2 Foxg1 Cdca2 Metrn Nfkbil1 Blvra Pros1 Nfil3 Cdk5rap1 Parp8 Mad2l1 Cabp1 Kif4 Myt1 Ptgr3 Mbnl2
Pcyt2 Creld1 Sdf2l1 Aatf Usp43 Mdk Anxa3 Gdf10 Sdk1 Zfp423 Atp5mc2 Mrpl14 Capg Lrrtm1 P2ry14 Rgs4 Gas6 Fhod1 Peli1 Bcat2 Stmn3 Uhrf1 Tpm2 Ostf1 Stk39
Zswim1 Cdc20 Rerg Hmgcs1 Nxph1 Cspg5 Pdgfrb Atp2c1 Lnx2 Zfpm2 Ptn Ptprm Serf2 Kcnc4 Col18a1 Cdkn2c Ier5l Tox Sox2 Itsn1 Atp1a2 Sat1 Pprc1 Prdx4 Slc17a6
Cuedc1 Popdc1 Dlx1 Apex1 Mark3 Tagln2 Gpr149 Map3k1 Npy1r Rgs6 H6pd Rgs16 Hk2 Ndufb10 Acta2 Entpd3 Stat3 Blnk Nkd2 Pmp22 Zdhhc12 Fkbp2 Got1 Nudt1 Chchd5
Vcl Cav1 Ramp2 Ddx21 Armc7 Eomes Dap B3galt6 Thap4 Tk1 Igfbp7 Wasf1 Efnb2 Hes1 Ctsz Nme2 Pax1 Omg Ndufb3 Cdr2 Tpx2 Prickle1 Aacs Rnf166 Bloc1s1
Ctsf Lck Tgfb1i1 Cntn2 Ndufa2 Gmpr Ddx11 Dscam Nosip Gtf2f1 Gnl2 Col6a1 Eps15 Mcm3 Nfatc4 Ccl4 Xpot Rpp14 Limd1 Dad1 Trem2 Pold2 Cpne2 Gcat Pla2g6
Mvk Neurod2 1700123O20Rik Mrpl53 Popdc3 Sst Nrxn3 Pdcd2 Phlda1 Mrpl17 Hspa5 Gpi1 Cdc25a Lgmn Nr4a2 Mrpl34 Sox21 Sec61g Arih2 Pfkfb3 Pex19 Csrp1 Bop1 Tmem14c Khdrbs2
Ddit3 Btg1 Fkbp10 Eng Nusap1 Rasgrp3 Kctd3 Crcp Cacna2d2 Scd2 Smarcc1 Commd7 Ifit2 Ddx3x Cxcl14 Insig1 Rrn3 Apba3 Gfra1 Serpine2 Rhbdf1 Akt3 Amn Clspn Bmi1
Acly Ddah1 Gpr12 Kcmf1 Qdpr Rhod Cyp7b1 Poli Cul3 Tpbg Atp5mc1 Ptpn5 Ascl1 Cdipt Rcn3 Arl6ip1 Trim39 Cdk2 Zfp184 Crebbp Arpc3 Sall1 Cyba Nup93 Pfdn5
Acvr1 E2f1 Abhd5 Eif4g1 Ncoa1 Rdh11 Lgals3 Pde1b Lbr Prox1 Scml4 Loricrin Prkar2a Plekha2 Tlk2 Capzb Ltap1 Ube2s Zfp30 Yaf2 Tnfrsf1a Aldoa Kctd4 Nanos2 Gna13
Flna Kpnb1 Pcbp3 Eln 6430571L13Rik Ubl5 Eif4g2 Aqp1 Zfp39 Fiz1 Scrg1 Mid1ip1 Cspg4 Sct Gltp Tekt2 St7l Cst3 Ddr1 Myl6 Pold1 Rps6 Gars1 F2r Mrps21
Chd7 Mmd2 Snrpd2 Slc40a1 Chaf1b Hey1 Gstm1 Coxfa4 Fen1 Hdhd3 Cacna2d1 Calca Ptbp1 Ech1 Pes1 Ramp1 Camkk1 Sult4a1 Zfp68 Ethe1 Lrch2 Rpp25 Arsa Chgb Zfp202
